# Fulvestrant_NCI-H2347

Organism: Homo sapiens
Source: Harmonizome dataset Tahoe Therapeutics Tahoe 100M Perturbation Atlas
Set type: drug perturbation
Association: gene-drug perturbation associations by differential expression of gene following drug perturbation
Measurement: gene expression by RNA-seq

Fulvestrant perturbation in NCI-H2347 cell line (Tahoe Therapeutics)

Increased expression (100):
RNF145, NAMPT, BHLHE40, MAL2, FXR1, TOP2A, TSC22D2, CCNL1, ADAM9, ERO1A, DHX15, NPM1, TFG, MAP4K5, MSMO1, DCBLD2, ASPH, NDRG1, MARCHF6, RPL4, UBC, YTHDC1, UBA6, MATR3, DHX9,
RHEB, RAD21, NCKAP1, SREK1, MSN, GARS1, NFKBIZ, SMG7, USP3, CTNNB1, RYBP, HIF1A, PAPOLA, MIS18BP1, G2E3, WAC, LUC7L3, ZNF292, DSCAM, NUP58, RBM25, PPP2R2A, CDK17, ECT2, NUCKS1,
KMT2E, NFKBIA, RAD23B, UGCG, TPM3, FAM13A, EEF1A1, ANLN, RLF, ELF3, HSP90AB1, EIF4G2, LRRFIP2, HMGB2, DYRK1A, CLIP4, BCLAF1, CLINT1, TBL1XR1, CHD1, SCEL, MORF4L1, FAM3C, QKI, PEG10,
KDM6A, MTMR3, CAPZA2, ATP13A3, ITGB1, HNRNPA2B1, HNRNPA1, HNRNPM, TPX2, CD46, MIER1, NPEPPS, CALM2, PELI1, ACSL3, SRRM1, ANXA5, WDR43, TRA2B, VAPA, CDC73, KHDC4, DDIT4, SSBP2, SDC4

Decreased expression (100):
- GAPDH (glyceraldehyde-3-phosphate dehydrogenase)
- ACTG1 (actin gamma 1)
- FTL (ferritin light chain)
- TMSB10 (thymosin beta 10)
- PTMA (prothymosin alpha)
- ITGA2 (integrin subunit alpha 2)
- EXT1 (exostosin glycosyltransferase 1)
- FBXO32 (F-box protein 32)
- SAMD4A (sterile alpha motif domain containing 4A)
- HSP90B1 (heat shock protein 90 beta family member 1)
- IGFBP3 (insulin like growth factor binding protein 3)
- RPLP1 (ribosomal protein lateral stalk subunit P1)
- RPL35A (ribosomal protein L35a)
- IFI27 (interferon alpha inducible protein 27)
- PARP14 (poly(ADP-ribose) polymerase family member 14)
- TPT1 (tumor protein, translationally-controlled 1)
- IFI6 (interferon alpha inducible protein 6)
- RPL34 (ribosomal protein L34)
- RPS8 (ribosomal protein S8)
- ZSWIM6 (zinc finger SWIM-type containing 6)
- S100A6 (S100 calcium binding protein A6)
- LPP (LIM domain containing preferred translocation partner in lipoma)
- EIF1 (eukaryotic translation initiation factor 1)
- S100A10 (S100 calcium binding protein A10)
- RPL23 (ribosomal protein L23)
- LAMB3 (laminin subunit beta 3)
- ISG15 (ISG15 ubiquitin like modifier)
- EFNA5 (ephrin A5)
- LIMCH1 (LIM and calponin homology domains 1)
- TMSB4X (thymosin beta 4 X-linked)
- IFITM3 (interferon induced transmembrane protein 3)
- CSTB (cystatin B)
- RPLP2 (ribosomal protein lateral stalk subunit P2)
- IFI16 (interferon gamma inducible protein 16)
- RPS29 (ribosomal protein S29)
- RPS19 (ribosomal protein S19)
- RPL12 (ribosomal protein L12)
- RACK1 (receptor for activated C kinase 1)
- RPS6 (ribosomal protein S6)
- WSB1 (WD repeat and SOCS box containing 1)
- RPL37A (ribosomal protein L37a)
- RPS23 (ribosomal protein S23)
- LMO7 (LIM domain 7)
- TPM4 (tropomyosin 4)
- STAT1 (signal transducer and activator of transcription 1)
- RNF213 (ring finger protein 213)
- SH3KBP1 (SH3 domain containing kinase binding protein 1)
- GOLGB1 (golgin B1)
- RPL8 (ribosomal protein L8)
- SQSTM1 (sequestosome 1)
- YWHAZ (tyrosine 3-monooxygenase/tryptophan 5-monooxygenase activation protein zeta)
- ENO1 (enolase 1)
- RPS13 (ribosomal protein S13)
- IFITM1 (interferon induced transmembrane protein 1)
- RPL9 (ribosomal protein L9)
- MYO1E (myosin IE)
- RPS27 (ribosomal protein S27)
- HMGA1 (high mobility group AT-hook 1)
- RPL19 (ribosomal protein L19)
- SOX4 (SRY-box transcription factor 4)
- EIF2AK2 (eukaryotic translation initiation factor 2 alpha kinase 2)
- RPS3 (ribosomal protein S3)
- DDX60 (DExD/H-box helicase 60)
- SP100 (SP100 nuclear body protein)
- HLA-A (major histocompatibility complex, class I, A)
- HLA-B (major histocompatibility complex, class I, B)
- KRT7 (keratin 7)
- ARHGAP5 (Rho GTPase activating protein 5)
- RPL30 (ribosomal protein L30)
- COXFA4L3 (cytochrome c oxidase associated subunit FA4L3)
- RPS25 (ribosomal protein S25)
- MX2 (MX dynamin like GTPase 2)
- RPS17 (ribosomal protein S17)
- RPS14 (ribosomal protein S14)
- DSPP (dentin sialophosphoprotein)
- VCL (vinculin)
- VIM (vimentin)
- MX1 (MX dynamin like GTPase 1)
- RAI14 (retinoic acid induced 14)
- SERPINB1 (serpin family B member 1)
- RPL31 (ribosomal protein L31)
- ZBTB20 (zinc finger and BTB domain containing 20)
- RPL37 (ribosomal protein L37)
- RPL36 (ribosomal protein L36)
- IFIH1 (interferon induced with helicase C domain 1)
- AHNAK (AHNAK nucleoprotein)
- DDX60L (DExD/H-box 60 like)
- RIGI (RNA sensor RIG-I)
- NAV2 (neuron navigator 2)
- CANX (calnexin)
- RAB11FIP1 (RAB11 family interacting protein 1)
- RAB7A (RAB7A, member RAS oncogene family)
- TTC3 (tetratricopeptide repeat domain 3)
- MAP3K13 (mitogen-activated protein kinase kinase kinase 13)
- RPS27A (ribosomal protein S27a)
- F3 (coagulation factor III, tissue factor)
- FTH1 (ferritin heavy chain 1)
- ARHGEF3 (Rho guanine nucleotide exchange factor 3)
- P4HA1 (prolyl 4-hydroxylase subunit alpha 1)
- PLSCR1 (phospholipid scramblase 1)
